Organism: Homo sapiens
Source: Enrichr library Disease Perturbations from GEO
Set type: genes differentially expressed in disease samples or models against controls
Resource: http://www.ncbi.nlm.nih.gov/geo/

Up-regulated or higher (282):
BTLA, FAM50B, ITCH, RNASEH1, CDH18, SLC33A2, SYCP3, TAPBPL, GTF3C3, VPS45, FBXW9, UGDH, SCARNA3, SLC25A13, HMBS, PLCB2, WDR27, IDH3A, CCT5, ZFP2, PDZD8, NUDT7, SLC29A2, FAM224B, YAE1,
WDR77, METTL25, SIRPG, MRPL17, LRRC4C, EIF5AL1, TMX1, CHST3, MAP3K6, ITM2C, TAF7, INO80C, AZI2, RBM27, DLAT, TMEM208, SNORD31, ARV1, H2AC19, GOLGB1, SLC38A7, CCNF, PDCD6IP, PBX3, ISG15,
ZNF524, UBQLNL, TMEM169, LZIC, NLK, GPR19, E2F2, AMIGO1, CES4A, HSPBAP1, CNFN, XXYLT1, CSRP1, CDK9, VSIG1, TMED10, FOXRED1, ZBTB17, SLC2A4RG, PKD2, POC1B, ATL3, IRF2BPL, MCPH1, DNAJC25,
CCL20, ADRM1, DHX33, DLST, ZNF256, CLUH, BIN3, HS6ST2-AS1, URB2, TGIF2, SMG1P1, CDH20, NUP85, KIF6, SNTB2, CCZ1B, MTRF1, MORF4L2, TSHZ1, RNF24, PDSS1, CYREN, SLC17A2, CRIPT, ZNF551,
TMCO6, DCP1A, ADGRE1, ARNT2, C22orf39, DOCK3, CCDC167, NDUFB7, TCFL5, TPST2, CNST, CDK6, SLC45A4, FBXW2, MIR505, LIN7B, PTDSS2, ZNF165, SYT6, ACAD9, ZW10, ZNF341, SAP18, RPL24, RPH3A,
MLST8, PAFAH1B3, SUN1, LRRC46, CEP85, GEMIN6, SLC35A3, LOC100505715, ABCB1, IDI1, CHRAC1, HDIP1, PCSK5, TRIB3, TOP3B, ZNF609, PRPF19, C12orf71, NLRP2, TIGAR, ATAD3A, KPNA5, CSF1R, SVBP, MFN2,
COL8A1, GMDS, RAD21, HUS1, DHX29, PARP3, STAU2, ELOA, TAF1B, EBPL, ADISSP, RUFY3, CC2D1B, PF4V1, CA13, PTPN11, TTLL5, AAGAB, YBX3, UBQLN4, BBX, NRDE2, HOMEZ, C10orf88, MLKL,
PPP1R3A, KCTD21, FAM86C2P, ZNF276, GEMIN8, CD3G, EEF1E1, TMEM185A, FBXL20, ZNF791, JDP2, TUBB2A, TMEM86A, PER3, STRN3, ACTR6, TUBD1, ZKSCAN4, ZNF474, LINC02913, SLC1A4, RNF220, MAPKAPK5, PNO1, VGLL1,
DDX17, SMIM7, VTRNA2-1, EAF1, PRKAR2A, SPATS2L, MCOLN2, TMEM154, ATP5F1C, TTL, MRPS35, WDR46, CCNE1, ARHGAP10, FAM76B, VPS37C, PPP1R13B, ELOVL1, RNASEH2B, ELAC2, NTPCR, SREBF2, EFNB3, ZNF525, DOHH,
NAGPA, CASC15, ELAPOR1, VPS37A, HAPSTR1, MIR125B2, CYP27A1, TRIM52, DAAM1, UBA6, AEBP2, TRMT61B, ITGA5, SIRT1, VASH1, SMCO4, SPOUT1, NECTIN3, TCF3, ANKRD13C, MRPL41, NADK, ACAT1, TMEM127, POP4,
RNU4-1, CSGALNACT1, LIX1L, PIGT, SLC35D4, YPEL4, PTPN1, MRPL9, ZNF570, CEACAM1, ZNF343, ACP2, ANGEL1, FIG4, ACAA1, PSTK, ZNF593, KPNA6, PHKG1, RB1CC1, HCG26, SNORD35B, LTBP4, PLEKHG3, DDX41,
RAB5A, IFI44, POLR3B, ZNF784, OR51E2, SPPL2A, GAD2

Down-regulated or lower (318):
RIN1, GPSM3, TENM4, SLC35G3, SEC14L1P1, CWF19L2, PRXL2B, NOS1AP, LINC01340, CIAPIN1, CEP44, POLD3, LINC00303, SMAD7, TIGD7, CYP20A1, SCRN1, BBS1, NIPAL1, MYT1, CLIC5, BPHL, ZMIZ1, KLHL34, MYO1A,
ITPRID1, MNAT1, SNORA62, ALKBH3, PARS2, PTBP2, SHB, SCAF8, HELLS, CD3E, GALNT11, GDE1, ATP8B4, KLHDC7A, SLC2A8, LZTFL1, SELENOK, ATAD2, ANKRD27, LLGL1, MTX2, RRP15, NDST4, SUV39H1, CCDC121,
ZSCAN16, ACOT4, RPS4Y2, SHPK, MTAP, COPB2, ANKHD1-EIF4EBP3, LOC100132352, RAB40B, CISD2, ABCA9, NKG7, NHERF4, SNORA59A, CBR3, VN1R4, SH3GLB1, PLAC8L1, IAPP, ZBTB40, SMARCAD1, MCF2, PRTFDC1, CKAP5, ZFHX2,
INHBB, PAK3, MRS2P2, PRC1, SNORD99, EIF2S2, GRM2, NIPSNAP3A, EZH1, CELA1, ZNF384, HBB, PKNOX1, F5, CHRNA6, GSR, SV2B, ATP1A1-AS1, KCNH5, OR8J3, ZNF426, CABP7, ZNF454, SNHG7, AAAS,
ZNF251, EFL1, TIMELESS, PRICKLE1, STX17, LOC100130093, DXO, SNORA21, DPY19L4, C10orf105, SNORD83B, ARL4D, B3GALT1, TIMM10B, CHRFAM7A, HSPA5, GRIN2B, FAM131A, LY6S-AS1, TOP1, STX18-AS1, ERCC6L2-AS1, FAM81B, GPC5, GALNT4,
MIR423, SLC7A9, IRX2, PON1, FGFBP2, CDK7, DRD5, CHST2, DISP1, OXR1, LIPT1, ENO4, KISS1R, ZBTB6, OPN1SW, MIR26B, PLD6, SMYD3, CXCL16, TBX19, PUS7, FMOD, LINC01235, SLC35B2, GDPD4,
UBXN2B, C21orf91, SEMA3A, TRPC1, ZNF10, RTTN, DUSP23, IPO11, JPT1, PPP2R5B, KNCN, UMPS, AQP7P1, CROT, CPQ, FGF2, ZNF224, SNORD21, CLEC6A, AP4E1, GZMH, KCNJ13, PTCHD1, SNAI3, XRN2,
OR11G2, PAPSS2, ETS2, LOC101929331, TP53BP1, TYRO3, DUOX1, LOC100128573, B3GNT8, RPAP3, METTL2A, ZNF556, RPS26P11, MAP3K9, TRANK1, MAFG-AS1, SNORD17, PELI2, HNF1A-AS1, C9orf57, AAMP, WDR64, SNORA1, PPFIA4, ZNF641,
CTNNA2, ZNF683, ITFG2, ADIPOQ, METTL22, ADAMTS8, MS4A5, ZFHX3, SUGT1, LOC401127, KCNB1, ATF6, DYNC2I1, MAGI2-AS1, TSPAN9, KLF4, LDAH, MTBP, LYPD3, IQGAP3, ADCK1, MRPL48, ELAVL1, GALNT15, NDP,
TGFB3, COL18A1, PIN4P1, ORMDL2, CFI, FETUB, HLA-DRB5, MGST2, C1QTNF2, ZC3H12A, ACSM4, G3BP2, SLC9A8, CIMAP2, GPAT3, LEPROT, MED26, HS6ST1, HDX, DAPK1, GOLGA1, SNORD15B, RRAGD, ANKDD1A, IFT70A,
MB21D2, RIOK2, GTF2H4, ZNF627, SERPINB8, ARRDC5, KHSRP, BAZ2A, P4HA1, DNPEP, ADAM2, RNY5, PHACTR2, HSPA7, SORBS3, POU6F2-AS1, APOBEC3C, MIR708, TIMMDC1, GPRC6A, RRM2, H3C7, MSX2P1, ENTPD7, GPRASP2,
WDR26, ZFP82, TTTY2B, DCBLD1, FAM219A, SPTY2D1, CATSPER2P1, ZNF350, PLGRKT, RUNDC1, MAD2L2, CDKN2AIP, ERCC6L, CDC14B, METTL5, ARFGEF3, POLR2D, CUL3, ZBED10P, GPAT4, TGDS, THUMPD3, MACROH2A2, CLDN8, MAFB,
BMP2, TDRD6, ERCC6, GAREM1, ANKUB1, SCRN2, SNORA18, BTBD7, HBA2, DPPA2, GAS5, EDN1, C1QA, SUPT6H, CD93, GINS2, CADM1, ZNF431

Gene list: systemic lupus erythematosus DOID-9074 human GSE55447 sample 1073
Study: GSE55447
